vanillyl-glycol
Homo sapiens, Harmonizome dataset LINCS L1000 CMAP Chemical Perturbation Consensus Signatures

Set type: small molecule perturbation
Association: gene-small molecule associations by differential expression of gene following small molecule perturbation
Measurement: gene expression by L1000 assay

Increased expression (1):
SUV39H1
